Organism: Homo sapiens
Source: Enrichr library LINCS L1000 Chem Pert
Set type: genes differentially expressed after treatment with a drug or compound
Resource: https://clue.io/

Up-regulated or higher (4):
- ALDH3B1 (aldehyde dehydrogenase 3 family member B1)
- ATP2B1 (ATPase plasma membrane Ca2+ transporting 1)
- CRTC3 (CREB regulated transcription coactivator 3)
- CRY2 (cryptochrome circadian regulator 2)

Down-regulated or lower (14):
- BAD (BCL2 associated agonist of cell death)
- BCKDHB (branched chain keto acid dehydrogenase E1 subunit beta)
- BDH2 (3-hydroxybutyrate dehydrogenase 2)
- CD86 (CD86 molecule)
- E2F4 (E2F transcription factor 4)
- FMO5 (flavin containing dimethylaniline monoxygenase 5)
- GABRG2 (gamma-aminobutyric acid type A receptor subunit gamma2)
- GRK3 (G protein-coupled receptor kinase 3)
- KIFBP (kinesin family binding protein)
- LAGE3 (L antigen family member 3)
- MYL9 (myosin light chain 9)
- OXCT1 (3-oxoacid CoA-transferase 1)
- PSME2 (proteasome activator subunit 2)
- TIMM17B (translocase of inner mitochondrial membrane 17B)

Gene list: CPC004 VCAP 24H-arcyriaflavin a-10.0
